Gene list: Epirubicin (hydrochloride)_NCI-H1792
Species: Homo sapiens
Database: Harmonizome dataset Tahoe Therapeutics Tahoe 100M Perturbation Atlas
Description: Epirubicin (hydrochloride) perturbation in NCI-H1792 cell line (Tahoe Therapeutics)
Set type: drug perturbation
Association: gene-drug perturbation associations by differential expression of gene following drug perturbation
Measurement: gene expression by RNA-seq

Increased expression (100):
NAMPT FNDC3B SMAD3 GPRC5A HSP90B1 PCBP2 HIF1A SERPINE1 RBM39 GOLGA4 FAM13A ELL2 HSP90AB1 UBA6 ZNF292 FBXL13 OGA RUNX1 PABPC1 RNF145 NAV2 CTNND1 KDM2A HSPA5 COG5
DPYSL3 PPFIBP1 USP3 ATP13A3 SBF2 FHIP1A UGCG PDK3 MIS18BP1 PRELID2 RAB8B RICTOR EEF2 NBAS PRRC2C AHR HNRNPA1 HELZ CENPF AKAP9 SIK3 RPL4 TOP2A KMT2C HUWE1
ZNRF1 TFPI PTPN14 CCNL1 SRP54 NPM1 TRIO ANXA1 PPP2R2A BCLAF1 TPR RB1CC1 SMC4 SLTM B4GALT5 CENPE VMP1 TNIP1 PHIP YBX3 LUC7L3 PELI1 PTBP2 DOCK4 EEF1A1
CABIN1 DUSP5 EPS8 DHX15 RBMS3 LRRC49 TPX2 ZFAND3 HIVEP2 RTTN XPO1 PIK3C2A WDPCP GIGYF2 BASP1 CHD1 GALNT2 CDC73 RPS2 FAM107B SLC6A6 MLLT10 SUCO TNKS KIF5B

Decreased expression (100):
- FN1 (fibronectin 1)
- ITPR1 (inositol 1,4,5-trisphosphate receptor type 1)
- CAMK1D (calcium/calmodulin dependent protein kinase ID)
- PDE4D (phosphodiesterase 4D)
- TFPI2 (tissue factor pathway inhibitor 2)
- NRG1 (neuregulin 1)
- CDH13 (cadherin 13)
- GLCCI1 (glucocorticoid induced 1)
- PITPNC1 (phosphatidylinositol transfer protein cytoplasmic 1)
- FAM20C (FAM20C golgi associated secretory pathway kinase)
- CXCL8 (C-X-C motif chemokine ligand 8)
- VIM (vimentin)
- MTSS1 (MTSS I-BAR domain containing 1)
- AGAP1 (ArfGAP with GTPase domain, ankyrin repeat and PH domain 1)
- IGFBP3 (insulin like growth factor binding protein 3)
- PSD3 (pleckstrin and Sec7 domain containing 3)
- MEF2A (myocyte enhancer factor 2A)
- STC1 (stanniocalcin 1)
- HMGA2 (high mobility group AT-hook 2)
- MAGI2 (membrane associated guanylate kinase, WW and PDZ domain containing 2)
- CD55 (CD55 molecule (Cromer blood group))
- RABGEF1 (RAB guanine nucleotide exchange factor 1)
- DPYD (dihydropyrimidine dehydrogenase)
- TMSB10 (thymosin beta 10)
- GRB10 (growth factor receptor bound protein 10)
- TIMP1 (TIMP metallopeptidase inhibitor 1)
- LOX (lysyl oxidase)
- CYP1B1 (cytochrome P450 family 1 subfamily B member 1)
- APBB2 (amyloid beta precursor protein binding family B member 2)
- RAI14 (retinoic acid induced 14)
- SERPINE2 (serpin family E member 2)
- SCD (stearoyl-CoA desaturase)
- SDK1 (sidekick cell adhesion molecule 1)
- ANTXR2 (ANTXR cell adhesion molecule 2)
- ARHGAP5 (Rho GTPase activating protein 5)
- NPAS2 (neuronal PAS domain protein 2)
- CLMP (CXADR like cell adhesion molecule)
- MAML3 (mastermind like transcriptional coactivator 3)
- TPT1 (tumor protein, translationally-controlled 1)
- FBN1 (fibrillin 1)
- ITGA2 (integrin subunit alpha 2)
- EXT1 (exostosin glycosyltransferase 1)
- PTGS2 (prostaglandin-endoperoxide synthase 2)
- MSRB3 (methionine sulfoxide reductase B3)
- IL1B (interleukin 1 beta)
- OSMR (oncostatin M receptor)
- CDK14 (cyclin dependent kinase 14)
- GNB1 (G protein subunit beta 1)
- AKAP12 (A-kinase anchoring protein 12)
- ABCA1 (ATP binding cassette subfamily A member 1)
- LRRFIP1 (LRR binding FLII interacting protein 1)
- BTG1 (BTG anti-proliferation factor 1)
- PTPN12 (protein tyrosine phosphatase non-receptor type 12)
- S100A6 (S100 calcium binding protein A6)
- DIP2C (DIP2 acetate--CoA ligase C (putative))
- MACF1 (microtubule actin crosslinking factor 1)
- TIMP3 (TIMP metallopeptidase inhibitor 3)
- ENOSF1 (enolase superfamily member 1)
- SAMD9 (sterile alpha motif domain containing 9)
- BMPR2 (bone morphogenetic protein receptor type 2)
- ABTB2 (ankyrin repeat and BTB domain containing 2)
- WLS (Wnt ligand secretion mediator)
- PYGL (glycogen phosphorylase L)
- TMTC1 (transmembrane O-mannosyltransferase targeting cadherins 1)
- AHNAK (AHNAK nucleoprotein)
- NTN4 (netrin 4)
- HLA-B (major histocompatibility complex, class I, B)
- DIAPH2 (diaphanous related formin 2)
- OXR1 (oxidation resistance 1)
- SEMA3A (semaphorin 3A)
- IQGAP1 (IQ motif containing GTPase activating protein 1)
- ITGB3 (integrin subunit beta 3)
- ZMYND8 (zinc finger MYND-type containing 8)
- CLIC4 (CLIC family member 4)
- SNX9 (sorting nexin 9)
- CP (ceruloplasmin)
- LOC102724023 (glutamine amidotransferase class 1 domain containing 3B)
- COL7A1 (collagen type VII alpha 1 chain)
- THBD (thrombomodulin)
- PDGFA (platelet derived growth factor subunit A)
- CUX1 (cut like homeobox 1)
- NUMB (NUMB endocytic adaptor protein)
- ADAMTS6 (ADAM metallopeptidase with thrombospondin type 1 motif 6)
- TMSB4X (thymosin beta 4 X-linked)
- IFI6 (interferon alpha inducible protein 6)
- GALNT18 (polypeptide N-acetylgalactosaminyltransferase 18)
- ARL4C (ARF like GTPase 4C)
- SEPTIN9 (septin 9)
- RASAL2 (RAS protein activator like 2)
- AKAP13 (A-kinase anchoring protein 13)
- ANXA10 (annexin A10)
- PRRX1 (paired related homeobox 1)
- ZEB2 (zinc finger E-box binding homeobox 2)
- DNER (delta/notch like EGF repeat containing)
- SLC5A3 (solute carrier family 5 member 3)
- AADAC (arylacetamide deacetylase)
- RASSF8 (Ras association domain family member 8)
- HPCAL1 (hippocalcin like 1)
- BMERB1 (bMERB domain containing 1)
- RNF213 (ring finger protein 213)
